Gene list: 6-bromoindirubin-3'-oxime-6559
Species: Homo sapiens
Database: Harmonizome dataset CMAP Signatures of Differentially Expressed Genes for Small Molecules
Set type: small molecule perturbation
Association: gene-small molecule associations by differential expression of gene following small molecule perturbation
Measurement: gene expression by microarray

Increased expression (100):
- SRRM2 (serine/arginine repetitive matrix 2)
- ZMIZ2 (zinc finger MIZ-type containing 2)
- RBM38 (RNA binding motif protein 38)
- NCOA3 (nuclear receptor coactivator 3)
- RNF121 (ring finger protein 121)
- NCAPH2 (non-SMC condensin II complex subunit H2)
- HIRA (histone cell cycle regulator)
- FYB1 (FYN binding protein 1)
- SLC39A7 (solute carrier family 39 member 7)
- RO60 (Ro60, Y RNA binding protein)
- PRMT7 (protein arginine methyltransferase 7)
- MED25 (mediator complex subunit 25)
- POLD4 (DNA polymerase delta 4, accessory subunit)
- IGHMBP2 (immunoglobulin mu DNA binding protein 2)
- GTF2F1 (general transcription factor IIF subunit 1)
- RNPEPL1 (arginyl aminopeptidase like 1)
- HMOX2 (heme oxygenase 2)
- TANC2 (tetratricopeptide repeat, ankyrin repeat and coiled-coil containing 2)
- CYP1B1 (cytochrome P450 family 1 subfamily B member 1)
- RABIF (RAB interacting factor)
- PDAP1 (PDGFA associated protein 1)
- PMCHL1 (pro-melanin concentrating hormone like 1 (pseudogene))
- GTF3C5 (general transcription factor IIIC subunit 5)
- OVGP1 (oviductal glycoprotein 1)
- LOC157562
- SREK1IP1 (SREK1 interacting protein 1)
- RBM3 (RNA binding motif protein 3)
- CNTNAP2 (contactin associated protein 2)
- PAK3 (p21 (RAC1) activated kinase 3)
- KIFC1 (kinesin family member C1)
- RCAN3 (regulator of calcineurin 3)
- POMT2 (protein O-mannosyltransferase 2)
- HDGFL3 (HDGF like 3)
- RPS9 (ribosomal protein S9)
- BIN1 (bridging integrator 1)
- NINJ1 (ninjurin 1)
- PECAM1 (platelet and endothelial cell adhesion molecule 1)
- CASKIN2 (CASK interacting protein 2)
- PRMT2 (protein arginine methyltransferase 2)
- IDH3G (isocitrate dehydrogenase (NAD(+)) 3 non-catalytic subunit gamma)
- C3 (complement C3)
- MTG1 (mitochondrial ribosome associated GTPase 1)
- IQCC (IQ motif containing C)
- CYP1A1 (cytochrome P450 family 1 subfamily A member 1)
- BAX (BCL2 associated X, apoptosis regulator)
- MRPL57 (mitochondrial ribosomal protein L57)
- TMEM80 (transmembrane protein 80)
- TRMU (tRNA mitochondrial 2-thiouridylase)
- ANKRD26 (ankyrin repeat domain 26)
- WNK1 (WNK lysine deficient protein kinase 1)
- UGGT2 (UDP-glucose glycoprotein glucosyltransferase 2)
- SBF1 (SET binding factor 1)
- NAPG (NSF attachment protein gamma)
- AP2B1 (adaptor related protein complex 2 subunit beta 1)
- PCDH9 (protocadherin 9)
- LONP2 (lon peptidase 2, peroxisomal)
- TLE4 (TLE family member 4, transcriptional corepressor)
- GOLGA2 (golgin A2)
- MMP14 (matrix metallopeptidase 14)
- CUL7 (cullin 7)
- PACS1 (phosphofurin acidic cluster sorting protein 1)
- LAMC2 (laminin subunit gamma 2)
- MAP7 (microtubule associated protein 7)
- MFGE8 (milk fat globule EGF and factor V/VIII domain containing)
- RAC3 (Rac family small GTPase 3)
- TNFAIP1 (TNF alpha induced protein 1)
- SURF1 (SURF1 cytochrome c oxidase assembly factor)
- CDC42 (cell division cycle 42)
- LMNB1 (lamin B1)
- SULT2B1 (sulfotransferase family 2B member 1)
- SSNA1 (SS nuclear autoantigen 1)
- PPP3R1 (protein phosphatase 3 regulatory subunit B, alpha)
- DDX27 (DEAD-box helicase 27)
- MYL9 (myosin light chain 9)
- ZNF768 (zinc finger protein 768)
- DDX54 (DEAD-box helicase 54)
- ARRB2 (arrestin beta 2)
- HIPK2 (homeodomain interacting protein kinase 2)
- TUBA3C (tubulin alpha 3c)
- KDM2A (lysine demethylase 2A)
- AP5Z1 (adaptor related protein complex 5 subunit zeta 1)
- APH1A (aph-1A gamma-secretase subunit)
- SMURF1 (SMAD specific E3 ubiquitin protein ligase 1)
- GLS2 (glutaminase 2)
- SMG7 (SMG7 nonsense mediated mRNA decay factor)
- GMIP (GEM interacting protein)
- EYA4 (EYA transcriptional coactivator and phosphatase 4)
- SUGP2 (SURP and G-patch domain containing 2)
- RNF122 (ring finger protein 122)
- TGFBRAP1 (transforming growth factor beta receptor associated protein 1)
- PADI2 (peptidyl arginine deiminase 2)
- TMEM121 (transmembrane protein 121)
- MED15 (mediator complex subunit 15)
- PTN (pleiotrophin)
- H1-3 (H1.3 linker histone, cluster member)
- TAGLN3 (transgelin 3)
- TAFAZZIN (tafazzin, phospholipid-lysophospholipid transacylase)
- TFAP2A (transcription factor AP-2 alpha)
- ARID3B (AT-rich interaction domain 3B)
- PHF20L1 (PHD finger protein 20 like 1)

Decreased expression (99):
ABHD8, AFAP1, AKR1C3, ALDH18A1, AMIGO2, ANKZF1, APOL6, ARHGEF3, ASAP1, ATP7B, BACH2, BEND5, C10orf88, C8ORF60, CCN2, CD34, CDK9, CES3, CINP, CITED2, CLDN1, COL9A2, COLGALT2, CPA4, CRLF3,
CTC1, CXCL1, DDX31, DENND2D, DHRS11, DPF3, EFNA3, EHF, EPN3, ERMP1, ERN2, ESM1, FAAP24, FAT4, FEM1C, FGD1, FLVCR2, FPGS, FSTL3, GABPA, GBX2, H2AC14, HDHD3, HIVEP1, HOXB13,
IFI35, IFNAR1, IFT56, IFT81, IL12A, IMPACT, JMJD4, KPTN, LRRK1, MCMBP, MCTP1, MCTP2, MOB3B, MPDU1, NLK, NMD3, NUDT13, NXPE3, OLFML2B, PAK6, PBLD, PLAC8, PLEKHO2, POGK, POLR2J2,
PRELID3A, PSAT1, PSKH1, RAB23, RIPPLY3, RPL10L, RUNX1-IT1, SERPIND1, SFT2D2, SHROOM2, SSTR5, ST3GAL5, TBC1D19, TBL1XR1, TEX30, TRAPPC14, TRPC4AP, TTF2, TTPAL, WNT10B, ZBTB10, ZBTB38, ZNF230, ZNF665
